BRD-K42918627_GSK-2126458_MDAMB231_3_h_3.33_um
Homo sapiens, Harmonizome dataset LINCS L1000 CMAP Signatures of Differentially Expressed Genes for Small Molecules

Set type: small molecule perturbation
Association: gene-small molecule associations by differential expression of gene following small molecule perturbation
Measurement: gene expression by L1000 assay

Increased expression (48):
HERPUD1 DDIT4 TGFBI ACAA2 TERT SELENOP TSC22D3 VEGFA CDH1 AKR1B10 PHLDA1 PFKFB3 DUSP4 NFIL3 ABI1 PGRMC2 AKR1C2 KDM3A BHLHE40 HMOX1 ANPEP 1060P11.3 CRABP2 HBP1 TXNIP
RALGDS NR4A3 KCNJ2 PEG10 CYTIP CCNG2 GDF15 RAB27A CD200 SIK1 IFI27 AKR1C1 CD55 NR3C1 RGS1 CDKN1A MAN1A1 SYBU ATF3 ST7 BLNK SLC2A3 PTGS1

Decreased expression (38):
ADRB2 AEBP1 AGT ANOS1 AQP3 ASS1 BAG2 C1R CCN1 CCND1 CDC25A CHI3L2 CXCL1 DDX3Y DUSP6 EIF1AY FBLN5 GALNT7 HES1 IMPA1 KRT14 LTF MMP7 NAV3 NEBL
NKX3-1 NOSIP NTRK2 PDPN PDZK1IP1 RHOBTB3 RRS1 SLC4A4 SNAP25 SUV39H1 TACSTD2 TCN1 TRIB2
